Gene set: Non-Structural Ns1 Operates Suppress GSE156152 1
Species: Homo sapiens
Database: Enrichr library RNAseq Automatic GEO Signatures Human
Study: GSE156152
Set type: genes differentially expressed between conditions of a GEO RNA-seq study

Up-regulated or higher (250):
EGR1, MAP3K8, EPC1, SAT1, TBC1D9, CXCL1, FRS2, OTUD1, B2M, LRRC8D, CHD2, CXCL10, ZBTB34, RC3H1, HOXA5, SOCS3, DUSP16, ZNF264, E2F7, ZNF267, ATF3, PPM1D, IFIT2, USP37, IFIT3,
CREBRF, JADE1, PPP1R10, ZFP36L2, LMO4, OBI1, FBXL3, PDE4D, UGCG, OASL, TRIM26, INSIG1, IFI6, TNFAIP3, TNXB, GATA6, BRPF1, ZC3H12C, ZNF44, RND3, ZNF503, PMAIP1, ZNF567, CDT1, ZC3HAV1,
CDC42EP1, C2CD4A, BIRC3, MAMDC4, CCL4, ZBTB35, ZNF461, RGS16, IRF9, MCL1, IRF1, RP11-762I7.5, EIF4A2, ARRDC3, TNFRSF10D, KCTD2, PPP4R3A, DTX3L, LRIG3, ZNF180, IFNLR1, ZNFX1, HERC5, CDKN2AIP, SUGP2,
DNAJC3, TSC22D1, NAMPT, USPL1, SDC4, ZSCAN12, HERPUD1, ZNF367, SLC44A2, GAS2L3, IER3, BTN2A1, UBALD2, ARRDC4, IRF2BP2, SNPH, MASTL, IFIH1, HBB, CCT6A2P, SLC71A1, IRF7, NUP153, ZNF317, RSRC2,
CXCL8, NBPF11, TBX2, CD83, CDC42SE1, ZNF625, CXorf38, CXCL11, IFNL3, PIM1, MXD1, DUSP1, PIP5K1A, GPCPD1, STRN3, ADAM8, KLF11, DNAJB9, FOXC1, RGMB, TUFT1, R3HCC1L, PELI1, MANF, LDLR,
PRDM4, PPRC1, ISG20, HSPA1B, IFI44, SOCS7, TXNIP, HSPA5, ZNF92, TMED7-TICAM2, BHLHE40, RIGI, ANKRD33B, MSMO1, EAF1, STIL, SLC43A2, RLF, ZNF574, ZNF850, E2F3, HIVEP1, DEPP1, PDIA4, CSRNP1,
PPP1R15A, STAT3, NFKBIZ, ZNF627, CCL5, AKAP17A, B4GALT5, RBBP6, DIDO1, HIVEP2, AIRIM, HELZ2, ZNF107, ENC1, RP11-159D12.5, PROSER2, SLFN11, DCP1A, PCF11, ZNF442, IL6ST, DDX60, EIF2AK3, ZBTB10, RALGDS,
NFKBIA, ZNF250, ZNF155, GADD45B, PARP9, CTC-359D24.3, KDM6A, SLC2A3, LPCAT1, MIS12, ZNF433, SLC25A25, SERTAD3, ZNF14, RP5-862P8.2, MYLIP, ZNF689, HES1, ISG15, PARD6B, XBP1, SLC1A3, ETV3, IFNL1, FOXN2,
SOX2, RNF145, SRSF7, BRD2, KANSL2, DYRK1A, IFNL2, RIT1, MAP3K3, IFIT1, ZNF547, SRRT, AKAP8L, SLC16A14, RABGGTB, MAP3K1, ZNF746, NPR2, SPRY1, ZNF274, SLC3A2, IER2, ANKRD40, GPBP1, NCOA7,
IRF2BPL, DNAJB4, DDX39B, CCDC117, SCAND3, COL7A1, IFNB1, JUN, RBM39, KLF10, APOL2, SLC16A6, INPP5E, NOCT, DNAJB1, PLEKHF1, IFIT5, ZNF184, JUNB, BCL10, ZNF230, HSPA1A, HMGCR, RHOU, DHX58

Down-regulated or lower (250):
CEP44, SLC5A3, ZNF559, SMAD5, FAM219B, RHOBTB3, TUB, XRCC2, EME2, SLC9A3, ERLIN2, ABI2, ATP6V0A2, RIMS3, SLC25A32, ZNF780B, SOCS4, FANCL, TSPYL4, FBXL21P, DCAF16, BBS10, GPR63, TMOD2, DOCK5,
TXNDC15, U2SURP, ZNF587B, ENTPD1, MAVS, LSS, GTF2H2C_2, AFDN, ZYG11A, RBM12, OTULIN, DCTN5, EPM2AIP1, PIGO, PPM1F, ZNF234, SLC26A2, KNTC1, LYSMD4, POLR3H, LHFPL4, BRCA1, PTAR1, AMOTL1, IPO9,
CLN8, NUP160, ZNF260, GLG1, H6PD, SLC60A2, VASH1, LYRM7, ZRANB2, NPTX1, SRPK1, NHLRC2, RGP1, ARFGEF1, LDLRAP1, TAF11, ZMYM1, CMTM4, PHRF1, VHL, ZNF33B, TTF2, AMDHD2, CENPI, BCL2L2,
IFT81, CIPC, CLSPN, GABPB2, STOX1, UTP6, EMG1, CHIC1, ZNF33A, ANAPC7, SLC46A1, ZFP14, CCDC8, TMEM120B, KLHL23, CENPK, KIF15, SLC30A6, CHMP6, PIGM, RPP25L, TMEM178B, UPRT, ZNF736, SAMD8,
WDR6, PNMA2, RFC3, ZNF346, CMTR1, LAMB2, OGT, PAPLN, JMJD4, THEM6, BSDC1, CLDN12, PHF6, ELL3, MAT2A, C5orf24, DESI1, C14orf132, CCNL2, KNSTRN, ZNF587, ENDOD1, PPCDC, N4BP2L2, RACGAP1,
CHML, ZNF664, NEU3, ENTPD4, ZBTB26, TRIP13, DDX17, TRAM2, ALG10B, ZNF704, FBXO22, LTB4R, LINC02210, RP6-24A23.6, AP5S1, FBXL4, PEX11A, ZNF514, UHMK1, WDR4, TMEM129, TGOLN2, WDR26, SETD6, NSUN5P1,
MYH9, SMUG1, SLC46A3, RTL10, METTL3, IKBKB, TMEM167A, TAB1, HTR7P1, NCBP3, IRS4, GART, DBNL, ZNF573, RP1-152L7.5, SMIM8, STEAP2, C6orf47, GTPBP2, TSPAN17, C21orf58, SENP5, MRPS16, RPS6KL1, SRSF5,
PDXK, RCC1L, USP47, IPO5P1, CHURC1, SLC11A2, DFFA, AKTIP, JRK, RPS6KA3, CD164, RBFOX2, PYCR3, BORCS7, TMEM60, PAQR4, ZBTB22, PRIM1, RBM14, CLDND1, METTL8, TOMM40L, ZNF483, BRI3BP, RRP7A,
EEF1AKMT2, C1orf216, KATNBL1, CIP2A, SYNJ2BP, TEX15, PTGR3, PMPCA, GATD1, RBM5, RO60, DENND11, EPHA7, DTD2, RPE, EXOSC6, MED29, TRIM45, MOGS, SPC24, D2HGDH, TMEM223, CENPE, ZDHHC23, MED22,
PRPSAP1, KNL1, ARPIN, COG5, NAA40, CIRBP, MIR1915HG, TMED8, GTF2H2, ZNF121, RFX5, GLCE, LONRF2, ZNF714, ORC2, MTR, SYNM, ELP6, KRIT1, PPP2R1B, PTCHD1, RSAD1, EYA4, NFATC2IP, TMEM101
